SERPINI1
Homo sapiens, Harmonizome dataset LINCS L1000 CMAP CRISPR Knockout Consensus Signatures

serpin peptidase inhibitor, clade I (neuroserpin), member 1. This gene encodes a member of the serpin superfamily of serine proteinase inhibitors. The protein is primarily secreted by axons in the brain, and preferentially reacts with and inhibits tissue-type plasminogen activator. It is thought to play a role in the regulation of axonal growth and the development of synaptic plasticity. Mutations in this gene result in familial encephalopathy with neuroserpin inclusion bodies (FENIB), which is a dominantly inherited form of familial encephalopathy and epilepsy characterized by the accumulation of mutant neuroserpin polymers. Multiple alternatively spliced variants, encoding the same protein, have been identified. [provided by RefSeq, Jul 2008] (NCBI Entrez Gene Database, 5274)

Link: https://ncbi.nlm.nih.gov/gene/5274
Set type: gene perturbation
Association: gene-gene associations by differential expression of gene A following perturbation of gene B
Measurement: gene expression by L1000 assay

Increased expression (250):
AQP3, ISG15, CXCL14, IFI6, MX1, IFI27, ADIRF, APOD, OAS1, ADGRG2, IFIT1, HBB, IFIT3, CYP4B1, MMP7, G0S2, ECM1, TNFSF10, ATF3, LCP1, CHRDL1, HOPX, MT1X, LBH, CFD,
NPY1R, GPRC5A, FABP4, ADIPOQ, KRT13, MX2, ALOX5, IRF7, IKBKE, IFIT2, OASL, PELI1, AQP1, TFPI, PPARG, FGFR1, ELK3, OAS2, TCF7, HSPA1A, SLPI, RSAD2, KRT17, LGALS3BP, ITIH5,
LY6E, CXCL8, CCN2, SYNGR3, ISG20, SP110, TMEM140, GRK5, HSPB8, MMD, PLIN1, RAPGEF2, CASP10, HERC5, CYP26B1, FABP5, EEF1A2, OAS3, KRT5, NEFH, TUBB2B, BIN1, CAV1, TGFBI, KCNJ16,
DAXX, SPR, TIMP1, FRZB, TRIM29, CRYBG1, MKNK2, LSM5, ANXA1, GSPT2, RHOF, IFIT5, SEPTIN6, TCIM, TSPAN13, KRT15, SEMA5A, SNX11, CEACAM5, MCAM, ALDH1A3, ADH1B, CCNA2, HAUS2, VWA5A,
MT1F, LRP4, SLC35F2, SFXN3, TAOK1, ASS1, BIRC3, ADGRG6, IGF1, ATP8B1, TM4SF1, LTB, ABCC1, FXYD5, CYP1A1, CAV2, COX7A1, COL2A1, CYP1B1, NEDD9, AREG, PARP12, ZNF160, MT1H, LAMC2,
IFI44L, GABARAPL1, LPAR1, CASP2, IFI44, LXN, ARHGEF40, SERPINB9, PIK3IP1, PLAAT3, MT1E, SAR1A, PHLDA3, TIMP4, SORD, SVEP1, NTRK2, CLDN5, ABCA8, ACACB, ZMAT3, TAP1, TRIM38, PHLDA1, COL5A2,
COCH, COX7A2, KDSR, FBXW12, CLIC5, ID1, PLLP, XPNPEP1, ABHD6, LAMP3, LY75, ANXA2P2, AOC3, FBLN2, ALDH5A1, ITPR3, FSTL1, PSMB8, IGF2BP3, DGKA, KRT10, TRIM22, IFITM1, SMAD3, PKP1,
PDE4A, MCOLN1, ZNF185, AKAP7, SERPING1, IFI16, EGFL6, ZNF721, CD52, DIP2A, MT1HL1, ELF1, CDKN1A, ZNF611, EGR2, NR3C1, TRIM14, RGS2, MXRA5, PLS3, HERC6, SLCO3A1, AVPI1, RIGI, OGFOD1,
TMBIM1, NR2F2, SNX10, MDK, A2M, RNASET2, MIA, IGFBP6, SLC2A1, LOXL2, RABEP2, LYVE1, CIDEC, CEACAM7, SERPINF1, BUD23, SORBS3, ELF3, CSRP2, TIMM22, ATP10B, PTK2, ANXA2, HLA-DOB, GDF15,
MME, SH2B2, SPARCL1, CCL21, PAMR1, SPRR3, EPHA2, ACTA2, GAS1, CRIP1, PIK3C2B, TRIM68, GPX3, ARMCX3, ENTPD4, DNAJA3, SYNPO, HEATR1, ARPC1B, TMSB15A, PLA2G2A, DAPP1, CCL18, MET, GNAS

Decreased expression (248):
GAPDH, EMX2, MAP7, ZDHHC6, AKR7A2, MYB, ENC1, AMDHD2, PEG10, LTF, CDC42EP3, MGAM, MS4A3, GASK1B, CEACAM8, MLPH, AGAP1, EREG, WT1, CA12, LGALS2, AKR7A3, DDAH1, CA2, ACTN1,
MEIS2, GPR88, SRSF1, MARCHF6, SERPINB2, TOX3, PLCB1, LRIG1, GATM, AHCYL1, PRTN3, CYBRD1, MCTP1, POLG2, NQO1, HNMT, PRG2, GNA13, PITX3, FGL2, EXOC5, AGPAT5, SCG5, ALDH6A1, ALDH3A2,
CTSZ, IFRD2, AOC1, FTH1, TYMS, RNASE2, KIF5B, HMGB2, ERBB4, FBXL7, MAPK1, NNT, NFASC, KRAS, KIF1B, FOXG1, RNASE6, CHST2, ENPP2, ITGA4, CXCL9, MICAL2, PRUNE2, PEG3, BEX1,
RAD23B, CHKA, STC1, NAA15, RNF130, ARG1, HP, GARS1, YME1L1, CITED2, HIPK3, MNDA, BPI, INPP5A, EPHX1, EHF, SLC14A1, SOX9, CREB1, CALML5, SI, PLPP3, COL1A2, CAPZB, JMJD6,
RAP2A, RAB38, S100A12, ZBTB38, DPYD, PON3, SULF1, NCAM1, ARF4, PREPL, ADAMDEC1, ACOX2, MRPL3, TOX, FAM120A, PSRC1, DEFA4, SFRP1, NHERF1, IVNS1ABP, ANKRD27, APEX1, AUTS2, SNX7, PFKP,
EIF4G3, SLC7A1, SORT1, MMP8, AP1S2, TEX2, GNAQ, ALDOB, SPTSSA, PITPNC1, PDZRN3, S100A14, SERBP1, RSU1, SCAMP1, FBXW2, TNIK, LRPPRC, CD164, KPNA4, NACC2, ELP1, SQLE, CDC20, CRNKL1,
PRUNE1, KIF5C, KPNA2, CALD1, ELANE, ST18, TLR4, ITGAM, BUB1B, ESM1, TM4SF5, IARS2, VCAM1, ADAM10, EIF5, FOSL2, IMPA2, PADI4, TMPRSS4, APMAP, NR1D2, TRIB2, HDGFL3, TSPAN5, ITPR1,
PAK1, GLOD4, DNALI1, TMEM176B, ADCY2, GAB2, EIF4G1, SLC47A1, NAV2, FZD5, LOX, EDEM3, XIC, EPCAM, TIMM9, KCNN2, RPL10, KCNG1, TPM4, TEX30, AKR1C3, AZGP1, CDC42BPB, FCN1, IL7,
APOA1, MARCHF7, MAP3K2, EXPH5, CYP4F3, ARID1A, PAFAH1B1, APOC3, IDI1, CXCL3, PPFIA4, TRPS1, MTMR11, COL4A5, MAD2L1, ATP2B4, RPRD1A, CTSG, ANO10, AKR1B1, RAB23, DEPTOR, IQGAP2, SNCA, PPP2CB,
CAMP, FRS2, DZIP1, PHYH, SLC16A1, B3GNT2, HDAC4, HNRNPH3, HACD3, GNAI3, MAN2A1, GDI2, YWHAH, PI4KA, MPO, ZMYND11, SNAP25, GUCY2C, SPIN1, PITX1, KLK5, PDP1, RHOBTB1
